Organism: Homo sapiens
Source: Enrichr library L1000 Kinase and GPCR Perturbations
Set type: genes differentially expressed after knockdown, knockout, mutation or overexpression of the named gene
Resource: https://clue.io/

Up-regulated or higher (300):
C2orf42, GIPR, RIOK2, ZNF234, SNTB2, MAP3K13, ROBO4, MBTD1, TEX41, HDAC3, FAABTP, RBL2, NEMP1, CEP152, CLPX, ERVMER34-1, PIK3R3, TMEM135, C22orf31, SLC24A1, LRRC19, RPL27, TMA16, LYZL6, CCDC57,
PDE7B, CCR8, PLAAT1, CEP295, POU3F4, INE1, HHLA2, TAF1, HSF4, BBIP1, CASP10, GAGE1, OSBPL2, CALM2, PDGFA, RFC5, AGAP2, GNB2, ZCCHC2, ST3GAL4, ROPN1B, IGSF9B, PRPF8, EXOSC5, FNDC11,
POU6F2, KANK3, RAB27A, TEKT2, ARHGAP15, LRPPRC, MED9, SLA, TMPRSS6, CREBZF, DLG3, TMEM209, C5AR2, NMUR1, DCAF16, SCN9A, CDH7, AFF2, NUP153, ZNF257, ARPIN, TRPM6, TRAPPC10, MAGOH, PPP2CB,
NCOA2, MTFR1, TAF5L, FOXD3, RPS3A, ZMYM1, SLC16A8, CEP135, RPL9, NOVA2, IL18BP, SH3YL1, P2RX2, TSPAN2, ADORA3, PERP, TERT, MOSPD1, DCAF13, CNTN2, RPL6, GADD45GIP1, NCOA3, ARHGEF12, CHRNA3,
NRG2, PRPS1L1, GRIN2B, PELO, HMG20A, AMHR2, FPGT, UBASH3A, ZNF208, MIPEP, ZNF419, ATP8B1, KIF15, PRKCQ, ITGA9, H3C10, ST8SIA2, PGAP1, PCCA, KRTAP4-7, TAF7L, TP53BP1, SLC30A4, PDCD6, LIMD2,
BFSP1, PPIAL4A, APOBR, PLCL2, PHEX, SLC49A3, ZNF76, KMT5B, ELAVL4, ZNF227, PMPCB, CYP4F8, CCT8, SACK1E, SIRT5, CEP131, UTP25, CXCR1, KIF18B, SARS1, PCSK6, OR2B6, RPS4X, ZFTRAF1, LZTFL1,
ZNF215, AZGP1P1, PGS1, BEST1, ACAN, RAB40A, ZNF34, PWP2, LOC257152, CUL7, LRRC14, TBCD, RALGPS1, TRPC3, MFF, RALGAPB, TMSB15A, ZC3H7B, ZNF518A, ZNF426, NDUFAF7, TTLL5, UFL1, MSR1, CFAP45,
TSPO2, ACTA2, RPS10, TRIM27, LY6G6E, ZKSCAN5, LHFPL6, DNAAF1, DNAJC6, SPAST, CLOCK, GNL3LP1, CTBP2, RFX1, PYGO1, SDHAP1, URB1, OR3A2, RNASEL, GVINP1, OPHN1, TRMT13, TAS2R14, CUL9, BRD7,
MNX1, ZNF440, MPP2, CLIC2, NDUFA8, KCNMA1, TPT1, SUPT7L, TNFSF11, HOXD9, RAMP2, ANKRD12, CRACDL, ATG12, PRKD1, GNB1L, MAPK4, HYDIN, ZC3H11A, SOCS2, RCC1L, MGAT5, PRKACB, UNC45A, MFAP1,
EIF3A, HECA, ZBTB10, CYTIP, CNOT8, TNN, MAP2K7, GRM8, SLCO1A2, RPL4, PPP1R3D, MBL2, RINT1, INPP5K, TBX1, NBR2, HNF4G, TACR1, H2BC15, HABP4, PRLH, EHHADH, SCAI, ZXDC, TLX2,
MARCHF5, TCP10L, ATXN3, WBP1L, LIG4, UST, NR2C2, FSCN2, SPA17, EED, LMTK2, CCNB1, CDC25C, TMC7, MRPS10, ATP2B3, SEC24D, KCNQ2, SKIC3, AKAP17A, FLJ42627, NR5A1, CGRRF1, KLHL24, NCR2,
ZKSCAN7, TTLL1, IKZF2, L3MBTL1, AAK1, CD226, MVB12B, SOX18, ULK2, TNFSF18, TSR1, GDNF, STMN3, FUT9, BCAP29, CFAP46, DGCR6L, PPP2R2D, KIAA0485, SPP2, ZNF778, MAGEB3, DOK2, IRAK4, C10orf88

Down-regulated or lower (300):
GTF2A2, BMP1, VPS39, DICER1, TMEM121, RNF121, RABGGTA, SMAD5, DYNC1LI2, FGF6, LANCL2, PLEKHM1, PIGQ, EFNB1, NCR1, POMT2, PRSS21, FKBP1A, CYP3A43, PSMC4, OLFML1, PRKD2, BORCS8, UBE4B, CRYGA,
ITGB3, BCAN, CAPNS1, PLA2G3, SMAD6, DLK2, LAMA5, IREB2, DEFA6, PSMC3IP, VCPKMT, CACNA1S, KDM8, SMPD1, LINC00312, CNGB3, MBOAT7, GPR137, DENND5B, MINK1, KRTAP5-9, SLC1A5, THTPA, IGLV3-19, YJU2B,
TREH, SPAG7, FMO6P, SYNGR1, SCGB1D2, HIVEP3, ARL8B, CCDC85C, BMPR1B, SH3TC2, IGFBP6, HAUS5, PKMYT1, YARS1, CHRNA1, PSMB8, PSMD1, VSX1, EBI3, DAG1, RABL3, STUB1, LOC100507630, PRAF2, SIRT2,
MYOZ1, CA5A, CASR, NPR2, KRT8, DUSP3, EPHA2, LOC79999, MTMR1, ERG28, TNS2, DIAPH1, ZSCAN2, EZR, IL24, APOL2, TLCD3A, MANBA, DPH5, GABARAPL1, LRP1B, SIGLEC8, NSD3, STUM, HOXC11,
CASC3, QPCTL, PNPLA3, ZSWIM1, LIMS2, SCN7A, LARP6, OCM2, MAST2, POU6F1, P3H3, ENTPD2, HP1BP3, SLC35C1, CCR1, CD177, KRT24, FUT5, HAGH, ODF1, SNX3, PTPRJ, EWSR1, PNLIP, TAFAZZIN,
NPY5R, KAZN, SBNO2, APPBP2, ZYX, M6PR, KDM1A, EIF4G3, MTMR6, CLSTN3, ALOXE3, RHOF, CAV3, WDR83OS, GSPT1, POLR3F, FGF18, TEX2, FYCO1, PRM2, ATP2B4, FLJ11710, ARSL, CBARP, CLCF1,
GRK2, MAP4K5, TPM2, SLC66A1, ZNF646, SEPTIN2, TBKBP1, WRNIP1, HLA-DPB1, GABRG3, CCT5, OR2F1, NF2, MFSD1, BRD7P3, HLA-DRB6, ARSA, ELOVL1, GNB5, DPP3, NIN, ELL2, REEP2, CCDC92, ANGPT1,
NELFE, TPM1, DVL3, PRPH, LINC01565, STRA6, NLRP1, CRYBA4, HR, HNRNPUL1, HGF, C13ORF41, CEACAM6, MRPS18C, CLPTM1, ITGA6, RNF208, NECTIN1, PGAM2, SNRNP35, AAAS, HSD17B3, EYA3, SEL1L, DDX43,
KCNG2, LOC100131532, ANXA2P3, ERP29, DVL1, OR5I1, OR12D2, GSTM4, C1orf105, DCLRE1B, FBP2, SENP3, APEX1, PLOD3, CARD10, PTDSS2, DRAM1, CCSER2, DPF3, AMIGO2, PLXNA1, CENPO, CTDNEP1, ARHGAP1, ACRV1,
NR1I3, TUB, PTCD1, RFPL3, EDN2, NCLN, FAM66D, NCAPH, CYP1A2, EOLA1, DNASE2B, NME6, NME1, WDR4, LGR5, TMUB2, TRBV10-2, TINF2, SLC10A3, DOCK6, LOC254896, PDLIM7, PEX6, CARM1, SLC28A1,
MRTFA, INTS6, KIFC3, LUZP1, SHCBP1L, CNPY4, IGHG1, FOCAD, MAB21L4, XRCC1, RUNX2, EGLN2, PSME3, KPLCE, BBLN, GPATCH4, PAX9, ROM1, ONECUT2, SFRP5, KLRD1, LRRC32, GSG1, PPP1R2, KCND1,
WDR33, OR2S2, CRYGC, RNPEPL1, GNAT1, SLC26A1, TBK1, JAG2, PIAS3, ULBP1, MYH13, MUS81, SIRT6, VDAC1, GRWD1, IST1, LOC646934, SMCP, TBC1D29P, AGMAT, FUZ, CCN1, PAK2, CCN2, VGLL3

Set: GPR113 knockdown 96h HA1E
